# WT-171

Organism: Homo sapiens
Source: Enrichr library LINCS L1000 Chem Pert Consensus Sigs
Set type: genes differentially expressed after treatment with a drug or compound
Resource: https://maayanlab.cloud/sigcom-lincs/#/Download

Up-regulated or higher (247):
POLB, REG1B, TSNAX, WDTC1, DGKA, CX3CR1, NSG1, PRSS3, RRAGA, KIF5C, VAMP7, MAN2B1, GPD1L, IFT20, ST3GAL5, LGALS1, UCP2, DHRS2, LTBP1, MFAP4, RAP1GAP, CIB1, CDKN1C, SERPINB7, FUCA1,
CD3D, DSP, STAB1, HIP1R, CYB5R1, HMG20B, IFI30, TUBA1A, FYB1, ARHGAP29, SYNM, MXRA7, OAT, CYFIP2, RGS10, NDRG1, HAMP, BLVRA, GRN, MT1X, GNAZ, JAG1, ASB13, YPEL5, PRKCD,
RAB11FIP1, MYH10, ZCCHC24, SVIL, SYNDIG1, SH3BGRL3, BCL11B, PCSK1N, TSPAN7, FCGBP, PACSIN2, AAMDC, MAP1LC3B, ALOX5, SGK1, ISG15, PLEKHB1, MPC1, MMD, ITM2C, PLA2G15, MT1G, RTN2, PNMA2, NFIL3,
NOSIP, AREG, L1CAM, TNFRSF10B, NQO2, TXNIP, ARHGEF18, SLC30A1, PRSS8, IFNGR1, OSTM1, FBXO2, KCTD5, CCND3, ENAH, CAP1, YKT6, FGFR3, LGMN, SPINK2, ITM2A, MICALL2, PLAT, CORO1A, IFI6,
PCYOX1L, ACOT7, WIPI1, ATP5IF1, UBE2A, ATOX1, QSOX1, SMARCD2, TUBA4A, METRN, SRPX, RABAC1, SKAP2, HSDL2, RTN3, HSPA1A, GDE1, ATG2A, FBLN5, SEMA5A, STUB1, DCTN3, FAM117A, SMARCD3, TM7SF2,
LIPA, ANPEP, PYGB, LPCAT1, TRAPPC3, DSTN, ARHGEF4, CLC, BLCAP, IDI1, CTSA, LGALS3BP, GLRX, GUK1, DES, LIMA1, CETN2, AGTPBP1, CLIC4, GPX3, VCL, POLR2L, CTSC, IMPA2, LPIN1,
PLCB3, PBXIP1, TSPAN13, GNAI2, TRAPPC4, SDC4, LY86, WFDC1, MLEC, PALLD, LSM5, SST, VGF, OSBPL8, CDKN1A, ADRB2, TUBB2A, CLDND1, TBX3, TIMP3, BTG2, OLFM4, ITGA3, HEBP1, SI,
TWF2, RND2, HGF, SDC3, AGT, RPS6KA1, SCPEP1, SPARC, MICAL1, SLC1A1, REG3A, TNC, MSMO1, CTSV, DHRS1, ALDOC, GP1BB, QPCT, TUBB2B, SLC9A6, GNG7, TSPAN4, ZBTB18, AMDHD2, TAX1BP1,
AHR, ACSF2, CCNG2, AQP3, TOB1, LTBP4, AKR1B1, TLE4, FDXR, CRISPLD2, PRAF2, CFD, GM2A, S100A14, VAMP1, ALDOB, SERPINB9, ALOX5AP, ADA, FOXO4, WASF1, IFT57, SERPINE2, CSTA, RAD9A,
NDN, WFS1, IL32, SPTSSA, TKTL1, JPT1, SIGIRR, REG1A, TIPARP, PRKCA, VAT1, EAF2, DLK1, ABAT, TIGAR, CAMK2N1, SHB, SYNGR3, PDE6D, TBPL1, SOX10, STK17A

Down-regulated or lower (244):
ABCA6, ABCC1, ACKR3, ADAM12, ADI1, ADNP, AK4, AKAP8, ALDH1A1, ALDH3A1, ALDH5A1, ANP32B, ARGLU1, ARL4A, ASPSCR1, ATF1, ATF5, ATP5MC2, ATP9A, AUTS2, AVEN, BAZ2B, BCAT1, BCLAF1, BICD1,
BMP7, C2CD5, CADM1, CALB1, CASD1, CBR3, CCDC59, CCN4, CCND1, CD200, CEACAM5, CFH, CFI, CHST1, CLDN8, CLEC2B, CLIC2, COL1A2, COL3A1, COL5A2, CREBBP, CRISP3, CTBP1, CTPS1, CTSS,
CXCL9, CYC1, DDX39A, DEK, DKK1, DNAJC2, DPYD, DUSP1, DUT, DYRK1A, ECPAS, EMX2, ENC1, ENPP2, EPCAM, ESR1, EXOSC8, FASN, FBN1, FHL2, FKBP11, FMO3, FMOD, FOSL1, FOXM1,
FZD10, GABPB1, GALNT12, GALNT7, GAS2, GASK1B, GATAD1, GBE1, GCFC2, GLUL, GPNMB, GPX2, GSAP, GZMB, HDGF, HMGA2, HMGB2, HMOX1, HNRNPA1, HNRNPD, HOXA10, HOXB7, HSPA6, HSPA8, HSPD1,
IDO1, IFITM2, IFRD2, IL4R, IL7, ING3, JADE2, KCNJ2, KDM7A, KEAP1, KIF15, KIF18B, KIF20A, KMO, KRT19, LAMA4, LANCL2, LMNB1, LMO4, LOX, LTF, MAPK6, MCM2, MCM5, MCTP1,
MECOM, METTL1, MLPH, MMP10, MMP12, MPPED2, MRPL15, MRPS18B, MUC16, MUC4, MUC5B, MYO5C, MYOF, N4BP2L2, NAV3, NAXD, NCOA2, NEK3, NFKB1, NRIP1, NSMAF, NUP62, OBSL1, ODC1, PALMD,
PAN2, PARVB, PDE4DIP, PER2, PIGB, PIR, PLK1, PLOD2, PMF1, PNISR, POGZ, PON2, POSTN, PRC1, PRDM10, PRR16, PTGIS, PTPN12, PTPRN2, PTX3, PUF60, PUS7, RAI14, RBMX, RCC1L,
RCN1, REPIN1, REV1, RNH1, RPIA, RPL10, SCAF8, SCD, SENP6, SERPINA1, SERPINH1, SFPQ, SFRP4, SFTPA2, SH3BP4, SINHCAF, SLC27A3, SLC2A1, SLC2A10, SLC4A4, SLC7A1, SLC7A11, SLCO1B3, SMYD2, SORBS2,
SOX17, SPAG7, SPARCL1, SPR, SPRY2, SREK1, SRRM1, SRSF5, SRSF7, ST7, STAG1, STEAP1, STEAP3, STX18, SUMO3, SUV39H1, TCERG1, TEAD4, TFR2, TGFBI, THBS1, THUMPD2, TIMELESS, TLK1, TLK2,
TMEM176B, TMPO, TMPRSS4, TPBG, TRA2B, TRIP6, TSPAN8, TUBGCP3, TWIST1, UFC1, USP22, USP7, VRK2, VWF, WSB2, XBP1, ZBTB20, ZC3H4, ZHX2
